Gene list: Ebpα Connection Gut Carcinogenesis GSE123925 1
Species: Mus musculus
Database: Enrichr library RNAseq Automatic GEO Signatures Mouse
Study: GSE123925
Set type: genes differentially expressed between conditions of a GEO RNA-seq study

Up-regulated or higher (250):
Eif2b1, Nup85, Ssrp1, Lars1, Gpx2, Nop2, Agps, Phf10, L3mbtl2, Eif3b, Slc1a4, Dkc1, Sf3b3, Nucleolin, Adpgk, Cct3, Prmt5, Baz1a, Kti12, Pdia5, Pno1, Hax1, Gm7666, Mcm3, Bex3,
Vars1, Gpatch4, Rcc2, Slc14a1, Tcof1, Macc1, Pla2g5, Ifitm3, Ifit1bl2, Gm7336, Noc4l, Slc7a5, Fstl4, Gimd1, Snrpb, Mcm10, Nme1, Pwp2, Nsf, Clca3b, Gart, Chrna4, Uck2, Wdr74, Spire1,
Rin3, Mcm2, Slco3a1, GM20390, Mphosph10, Znrd2, Tars1, Xpo5, Iars1, Exo1, Otud6b, Ndc1, Psph, Dnajc2, Tmem266, Mthfd2, Fbxl14, Wdr77, Polr1g, Dynll1, Orc2, Phgdh, Aven, Rrp8, Neurog3,
Cd44, Zzz3, Gm7293, Ftsj3, Defa33, Znhit6, Ddx21, Mrto4, Ccne1, Yars1, Topbp1, Utp20, Nolc1, Trmt61a, Vrk1, Srm, Xrcc5, Ccl9, Bag2, Grwd1, Nipal2, Asns, Stc2, Heatr1, Cd2bp2,
Dnajc9, Ppm1g, Bend3, Zfp386, Amd1, Hells, Fpgs, Ccnd1, Pla2g12a, Hspa14, Abce1, Mthfd1, Fbl, Nop56, Bysl, Adra2a, Urb1, Sgo1, Cse1l, Etv6, Nudcd2, Abcc4, Lrp8, Mybbp1a, Mat2a,
Ppp1r8, Htr4, Pla2g4a, Tubb2b, Cdk2ap1, Mtap, Stip1, Wdr75, Septin11, Moxd1, Trmt6, Hsp90aa1, Nol10, Prpf19, Prmt1, Vwa2, Gemin5, Ahsa1, Acly, Gnl3, Foxa1, Pinx1, Maged1, Cpm, Myo5c,
Esr1, Neto2, Aen, Ephb3, Wdr43, Pa2g4, Prpf31, Mdn1, Adsl, Shisa2, Marcksl1, Nop58, Kcnk1, Mettl1, Polr1b, Taf4b, Golm2, Apex1, Rcc1, Lgals2, Ctps1, Ppan, Axin2, Utp15, Pwp1,
Itga6, Zbed4, Mcm5, Isg20l2, Hsph1, Uhrf1, Rrs1, Psat1, Rcl1, Trmt2a, Gls2, Noc2l, Smoc2, Heatr3, Pum3, Nsun2, Nop14, Pds5a, Tfdp1, Ruvbl1, Cyp2c29, Far1, Pcdh8, Slc7a1, Dut,
Rad51, Gar1, Ncbp1, Mtbp, Ebna1bp2, Nifk, Cdca7, Ppef1, Psip1, Epop, Rsl1d1, Klhdc4, Clic4, Rpa1, Olfm4, Gm13394, Fastkd2, Aqp1, Gm18326, Nat10, Flna, Pck2, Nup93, Slc25a4, Noa1,
Cad, Mybl2, Tsr1, Mylk3, Rrp1b, BC064078, Far2, Rbm19, Parp1, Rrm1, Myb, Patz1, Lyar, Mcm7, G3bp1, Mcm4, Atic, Bud31, App, Gfm1, Wdr3, Ddx18, Pprc1, Psme3, Mettl16

Down-regulated or lower (250):
2010106E10Rik, 4930523C07Rik, A1cf, Aadac, Abat, Abca1, Abcc2, Abcc3, Abcg2, Acaa2, Acad11, Ace, Ace2, Acot11, Acot3, Acox1, Acox2, Acsl5, Adgrl2, Adh1, Adh4, Adipor2, Adtrp, Ak3, Akr1c14,
Akr1c19, Aldh1a1, Aldh1a7, Aldh1l1, Aldh3a2, Ank, Aoc1, Dao, Apoa1, Apob, Apoc3, Apol7a, Aqp11, Por, Asah2, Atp11a, Atp11b, Atp1a1, BC021614, Bche, Bco2, Bnip3, Bpnt1, C1rl, Camk1d, Camk2n1,
Cat, Cbr3, Cbx3-ps7, Ccl25, Cebpa, Ces1d, Ces1f, Ces2a, Ces2c, Ces2e, Cfhr2, Cgref1, Chdh, Cited2, Clec2e, Clic5, Coro2a, Coxfa4l3, Creb3l3, Crot, Scp2, Cyb5r3, Cyp2d22, Cyp2j6, Cyp2s1,
Cyp39a1, Cyp3a11, Cyp3a13, Cyp3a25, Cyp4f13, Cyp4v3, Dbp, Dcun1d3, Dgat2, Dhrs3, Dhrs7, Gpt, Dpep1, Dpyd, Eea1, Egln3, Ehhadh, Enpep, Entpd5, Epb41l3, Ephx2, Fabp1, Fabp5, Fahd1, Fam20a,
Fam3b, Fbp1, Flrt3, Flvcr2, Fmo5, Fzd4, Gal3st2, Gapdh, Gch1, Gde1, Gdpd2, Ggh, Ghr, Gm10359, Gm12671, Gm7694, Gpat3, Gramd2b, Gsdmd, Gsta1, Gsta2, Gsta3, Gsta4, Gstm4, Gstp2,
Gys1, H2-Ab1, H2-Q6, H2-T23, Hacl1, Hadh, Hkdc1, Hnf4g, Hsd17b11, Hsd17b13, Hsd17b4, Hsd17b6, Idh1, Ifi27, Ihh, Inpp4a, Irf7, Iyd, Kbtbd11, Kyat1, Lrp1, Ly75, Lyve1, Mab21l3, Mall,
Malrd1, Maob, MARC2, Matn2, Mgst1, Mogat2, Ms4a10, Ms4a8a, Mttp, Myo1a, N4bp2l1, Naip1, Naprt, Nat8f4, Nat8f5, Neu3, Nfkbia, Nit1, Npc1l1, Npl, Nrn1, Nsun4, Oplah, P4hb, Parm1,
Pbld2, Pcdh19, Pcsk5, Penk, Ggt1, Pgm2, Phospho1, Phyh, Pipox, Plin2, Pm20d1, Pros1, Prss30, Ptk6, Ptprh, Pxmp4, Rarg, Rdh7, Reep1, Reep6, Reg3g, Rgn, Rhob, Rims4, Rmnd5a,
Rnf13, Rorc, RP23-41B18.5, S100g, Samd9l, Sat1, Scd1, Sdr42e1, Sec14l2, Selenbp1, Selenoi, Selenow, Sema6a, Sgpl1, Shank2, Sis, Slc23a1, Gda, Slc25a45, Slc2a9, Slc35f5, Slc36a1, Slc3a1, Slc6a20a, Slc6a6,
Slco2a1, Sord, Sqor, Stard5, Stom, Sult1b1, Tbc1d24, Me1, Tcn2, Tef, Thnsl2, Tm6sf2, Tmc5, Tmem135, Tmem237, Tmem37, Trib1, Ttc39c, Ugp2, Ugt1a7c, Ugt1a9, Ugt2b5, Upb1, Vav3
